Organism: Homo sapiens
Source: Enrichr library RNAseq Automatic GEO Signatures Human
Set type: genes differentially expressed between conditions of a GEO RNA-seq study

Up-regulated or higher (250):
LMO3, C1RL, GBA1, FUT4, FKBP14, SIPA1L1, ZNF426, B4GALT1, ROBO2, G3BP2, MFN1, MTSS2, ZNF678, EMC6, DUSP3, TBC1D9, LTB4R, ZNF675, TIPARP, ZNF271P, ELFN2, ZNF664, GUSBP3, RSPRY1, ZW10,
IFT52, GLYR1, CTD-2116N17.1, F11R, CSNK1A1, ZNF772, MRFAP1L1, ZNF845, MSRB3, TRIM10, NUDCD3, C4A, ZNF805, BX004987.1, ZER1, ZNF274, H1-0, TPRG1L, ZNF850, ARHGAP1, SEC11A, ZIK1, FNBP1, ITGB1P1, CASP7,
MAGEA9B, BTC, STX3, CTIF, MED11, FYCO1, KIAA0232, ZNF776, PHACTR2, SETD7, ZNF721, CEBPD, ZNF285, MYO9A, GANAB, RNF7, MSL2, ZNF257, MMP24, PYGM, CPEB2, EDC3, AL031664.1, C6orf120, STAT3,
PDIA3P1, PCDHGB2, ZKSCAN5, ISG20L2, CSTF2T, RHOC, ZNF304, ZNF542P, SNX19, XYLT2, C22orf46P, CLCN5, PPP1CB, LAD1, DHFR2, MAPK6, ZNF41, CENPBD1P, ZFYVE21, TUFT1, HSDL2, UBLCP1, ZSCAN2, IMPACT, SUCO,
ZNF629, MED20, ZNF184, FAM32A, ZNF468, ARHGAP21, GXYLT1, CEP20, IER3IP1, AC006116.27, ZNF180, ZNF252P, SOD2, SMIM11, B3GLCT, TGFBR2, UBE3A, ATP6V1G1, HABP4, PPP1R15A, CYB5R5, RBM7, ZNF202, LONP2, ZNF875,
VPS26C, POLR2D, ELK4, ANKRD11, GTF3C6, ZNF548, FICD, CUX1, GALNT10, ZNF680, RTL8C, C19orf12, ZNF354A, ZNF33A, CHMP3, ZNF317, ZNF681, EIF3F, RGPD5, BACE1, MLEC, POLR2C, ZNF267, CTSB, ZSCAN29,
WWP2, SUSD6, RASA1, GNA11, UBP1, AOC3, MYOF, RP13-1032I1.10, DTNA, CTTN, LRRC57, TMSB10, PPP1R18, PPT1, GPAA1, BBS10, CDK14, ARRDC3, TOMM34, ZNF17, SLC33A1, ZNF589, GTF2H3, TSC22D1, PPP1R14B,
ZNF791, TAX1BP3, SCRN3, HDAC1, ZNF138, OGFR, ZFYVE26, ENDOV, GUCD1, LCOR, SYNJ2BP, ZNF761, AC097374.2, PCNX3, ZNF134, KLHDC10, BICD2, DCP2, ZNF227, ZNF616, ZNF345, SMDT1, ZNF765, AMD1, CSF1,
GRIA3, TMEM216, MKNK2, PLEKHB2, STK40, EML5, ACO2, GBP1, TTPAL, TOMM22, RPL26L1, ZNF883, LA16C-306E5.2, KLF2, ZNF268, ATG14, SOX6, ATPSCKMT, DYNLL2, ZNF552, B2M, COMMD10, MBD1, H4C15, FOS,
ZNF26, VPS53, PCDHGA6, CYCS, PRSS23, DENND5A, CSK, NR6A1, CTD-2331H12.8, LPP, NTN4, ZNF329, AC010547.9, HS2ST1, ZKSCAN1, ZCCHC3, ANKRD52, ZBTB4, ZNF45, C4B, ZNF146, MESD, IGF2R, GAA, PYGO2

Down-regulated or lower (250):
ABCB10, ABCC4, ABCC6P1, ABI2, AC090498.1, AC109486.1, AC138969.4, AC243687.1, ACAT2, ACSS2, AFAP1L1, AGPAT5, AGPS, AMMECR1, ANKHD1-EIF4EBP3, ANKZF1, ANO5, ANP32E, AP003419.11, AP5M1, ARHGAP29, ATP2C1, BNIP3, C8orf44-SGK3, CACYBP,
CAMKK1, CCDC69, CCSAP, CDKN3, CENPS-CORT, CH17-64J14.4, CHAC1, CNNM4, CXXC5, CYP51A1, DAPK1, DCTPP1, DEDD2, DEGS1, DENND6A, DIS3L, DMXL2, DPY30, DSCC1, DUSP9, DYNLT3, E2F2, EBP, EFNA4, EGLN3,
EIF4EBP1, EIF5A2, ENO1, EPOP, ERI1, FADS2, FAM169A, FAM199X, FASN, FBXO38, FBXO41, FBXO44, FBXW2, FDFT1, FGA, FGG, FHOD1, FMO1, FXR1, GAN, GCAT, GLUD1, GMNN, GPR180, HAUS1,
HEBP1, HHEX, HID1, HIPK3, HK1, HNF4G, HOGA1, HOOK1, HSPA4L, IARS1, ID1, IDI1, IFT25, IL18, INIP, IRF3, ISOC2, ITPKA, KAT2B, KCTD17, KCTD3, KLHL42, KNG1, LEMD2, LIN7C,
LIPG, LMAN1, LNPEP, LRFN1, MAP2K4, MAPK8, MBD4, METTL9, MIMS1, MINDY2, MIS18BP1, MKI67, MOB1A, MRPL20, MRPL3, MRPL46, MRPS22, MRPS26, MSMO1, MTARC1, MTERF2, MXI1, NAA50, NAT8, NDRG2,
NFATC3, NR0B2, NR5A2, NREP, OAZ1, OAZ2, ODC1, OLA1, OSGIN2, OTUD6B, PABIR2, PAGR1, PALM2AKAP2, PCBP1, PCGF5, PDCL, PDXK, PFDN1, PIAS2, PLAAT3, PLPP3, PMCH, PNPLA3, POC1B, POLQ,
PPAT, PRIMPOL, PRKAA1, PRKD2, PTER, PXK, PYGL, PYURF, QNG1, RAB18, RAB23, RAB31, RAB43, RAC3, RALA, RBM38, RDH11, RDX, RFK, RILPL2, RMND5A, RP11-381E24.1, RP11-468E2.2, RP11-500M8.7, RPRD1A,
RPSA, SACM1L, SAMD4B, SAT1, SCARB1, SCD, SEC24D, SELENOO, SELENOW, SERINC3, SESTD1, SGTB, SHROOM3, SIPA1, SIX5, SLC17A9, SLC19A3, SLC25A30, SLC29A1, SLC2A1, SLC2A3P1, SLC2A4, SLC30A10, SLC30A6, SLC37A2,
SLC39A10, SLC46A1, SLF1, SMAD6, SMG1P3, SMIM11B, SMIM13, SNRNP27, SPECC1L-ADORA2A, SPHK1, SQLE, SREK1IP1, SRP72, SSBP3, SYNM, TEN1, TLCD3A, TMED7-TICAM2, TMEM135, TMEM169, TMEM176A, TMEM176B, TMEM97, TMOD1, TMPO,
TOMM20, TOPBP1, TPI1, TRIM47, TSEN34, TSLIG3B, TUBA5P, UBA2, UBE2D3, UBE2M, UQCRC2, USO1, UTP18, VMAC, VPS13A, VWCE, WASHC5, WASL, YEATS2, ZC3HAV1L, ZDHHC23, ZFPM1, ZMIZ1, ZNF292, ZNG1F

Set: Hcc Transfected Ncsirna Odc1Sirna GSE73268 1
Study: GSE73268
